Gene set: SVIP
Species: Homo sapiens
Database: Harmonizome dataset CM4AI KOLF21J CRISPRi Gene Perturbation Atlas
Description: small VCP/p97-interacting protein.  (NCBI Entrez Gene Database, 258010)
Set type: gene perturbation
Association: gene-gene perturbation associations by differential expression of gene A following perturbation of gene B
Measurement: gene expression by RNA-seq

Increased expression (259):
TEX38, LAIR1, KCNJ2, DEUP1, AMHR2, TRPC3, NDST4, SPINK1, SLCO2B1, CD300E, ODAD1, RFPL2, TSPAN8, TNFSF4, EPO, NUTM2B, CYP27B1, RHCG, LAMA4, PNPLA1, LCN12, VSX2, COL9A2, NYAP2, HLA-DQB1,
ITGAV, SLC46A3, CHRDL2, CD70, CRYAA, KLLN, P2RY6, GJA3, TMPRSS11D, ATOH7, PRDM7, CSAG3, BFSP2, SOWAHB, CX3CR1, LRRN4CL, ABCB11, HEPACAM2, SELL, FAM181B, NLRP6, NLRP3, MEIG1, PODN, STX11,
IL23R, CEACAM7, ALDH8A1, APOBEC3H, CYP4F3, SPAG6, NWD2, ADIPOQ, RS1, SLC22A16, FAM229A, C19orf67, ATP13A4, CSTL1, CREB3L3, CES5A, SLC6A3, USP26, MEOX1, SOX18, TM4SF5, LIX1, RAX, GGT6, HPR,
MESP2, RXFP2, TMPRSS3, CSRP3, PDE7B, KHDC3L, RNF17, FOLR1, IL1R2, ZNF556, SNPH, C9, COL20A1, GFI1, SLC39A4, MYCT1, ATP13A5, OPRL1, ATP2B3, S100P, PAX3, IL22RA1, UGT1A8, KLF2, HCLS1,
SHISA4, KISS1, TEX13C, CATIP, FBXO40, MEIOSIN, ZFP92, FIBIN, MAB21L1, ALDH3B1, CAMK2B, TBC1D10C, OLFML1, TMEM204, ABTB1, NPFFR1, PKDREJ, PLPP4, PRRT1B, SIRPG, ERVV-2, CSNK2A2IP, SERPINB4, KCNA2, CNR2,
C1orf185, OR52N4, DMRTB1, LDLRAD1, SPMIP7, DPEP2NB, ANKRD42-DT, CPNE8-AS1, LINC02268, TMEM31, CTSO, DAPL1, IDI2, SOS2, SPMAP1, ANKRD63, TGM4, RAG2, ZNF534, FITM1, PAQR6, C5AR2, TULP2, TRIM29, OR13A1,
IER5L, FGF16, ST6GALNAC2, SPNS3, HTR4, ACER1, LRRC31, PNLIPRP2, KCNH4, CGA, CACNA2D4, ALX4, UCMA, TOPAZ1, KCNK4, C2CD4D, RGS11, DNAH12, RGSL1, AMIGO1, ADGRA1, KLHL1, BTNL2, HAO2, FNDC9,
OTOF, OR9Q1, FBXO39, AQP4, APOB, COIL, CLP1, GPAT4, FBXO25, ARAP2, INSYN2B, ARRDC2, C16orf86, FAM135A, SRBD1, ARFIP1, FAM20C, SLFN12, MESP1, MANF, MRFAP1, SMAP2, KIF16B, APP, CEP164,
PIK3CD, ANK2, SHISA7, PACSIN2, PTPN9, NPB, LRRC38, ZNF775, CDC42BPG, IFNAR2, CDK10, SLC71A2, POLD1, QSOX1, PLLP, MAP3K14, PRSS22, CALY, ZNF219, TM9SF2, FAM110B, ASL, RPS9, PRUNE2, ZCCHC9,
KIF2A, GLS2, REPS2, HNRNPDL, RASA1, IQGAP1, ASPNAT, LDLR, NFKBIA, CDK5R1, KSR1, MOB2, ZBED3, LGALSL, PPP1R10, PLXDC2, ZNF530, SULT1A3, IL11RA, ANXA9, TMEM233, STYXL2, EFEMP2, SMC1B, LIPT1,
XK, STRA6, TOP1MT, ERC2, TM2D3, TMEM97, DMGDH, CDK7, NOVA1

Decreased expression (132):
HTR1E, SERTAD4, TSPAN10, PCDHB14, AADACL3, POT1, CSRNP1, CFAP52, CFAP410, FLACC1, PLD6, INHBC, NPR1, NKX3-1, NPIPA8, PRSS21, MPZL2, DGAT2L6, SLITRK1, TWIST1, SGK2, KCNRG, DLX4, GABRG1, CCDC38,
GDNF, CD300A, TICAM1, IZUMO4, TMEM229A, RASD1, APBB3, GJD3, PGRMC2, KLK4, PMAIP1, VSTM1, CRYBA4, SPDYE17, CGREF1, SLC4A1AP, ZNF577, OXGR1, PCDHGB1, RPS21-DT, PTPRQ, FOXP2, ACTL6B, KCNG2, SPNS1,
H3C7, ZNF343, GNG3, HMGN2, CMTM6, TOMM20, DGKZ, SLC25A1, GATD3, SUPT20H, IQCE, DNAJC28, TTC8, DOC2A, MX1, KLC2, FBXL18, PCDHAC1, PPARG, MYOM1, ZNF599, APCDD1, COL28A1, DNMT1, ANK3,
MELTF, KCNE3, MLH3, USP49, ZCRB1, CATSPERB, SRM, NCAPG2, CORO2B, TMEM219, MAPK8IP2, CHPF2, CYP26A1, NLRP2, FAM86B1, ST3GAL2, BBS10, ZNF233, GET4, TAS2R30, NFAT5, RNF216, SYTL3, SCN4B, C7orf25,
SHKBP1, EAPP, COX16, PRKRIP1, RAC1, XPA, RANBP3, SEMA4A, RPS6KB2, DPH2, FASTKD1, TAF11, CAPN1, HS3ST4, DHRS4, IL23A, WDR5B, ATXN3, DENND2A, PRIM2, RASGEF1B, SET, FANCM, ZNF345, DNAJB5,
STEEP1, MYO5B, FASTKD3, JAKMIP2, NPTXR, STBD1, GSTZ1
